Organism: Homo sapiens
Source: Harmonizome dataset NIBR DRUG-seq U2OS MoA Box Gene Expression Profiles
Set type: drug perturbation
Association: gene-drug perturbation associations by differential expression of gene following drug perturbation
Measurement: gene expression by RNA-seq

Increased expression (445):
VIM MRPL13 ITM2C RPL12 RPL3 RPL13A RPL19 RPS9 NNMT MT1E RPL37 EEF1D NPC2 RPL10A NBEAL1 C19orf33 RPL28 MT2A IL18 RPL8 RPL27A RPL32 CD63 RPL7A RPL15
RACK1 RPL4 RPL23 RPS4X RPS18 RPS19 EIF1 RPS8 FAU RPS10 RPL18 RPS13 RPS2 UBA52 RSL24D1 PFDN5 RPL36 ZNF581 RPL38 RPS3 RPL41 RPS11 SQSTM1 MYCT1 EIF3K
TIMP1 ATP5MC2 GPX4 RPL18A RPL5 SERPINE1 EEF1A1 RPLP2 RPL9 CTSB RPL31 S100A6 APEX1 RPL26 RPS27 KRT18 POLR1D GRN SLC25A6 RPS16 UBC RPS15 RPL34 RPL29 TPT1
BEX2 MYL12B CSNK2B EIF3H RPS12 EIF3L RPS7 GABARAP EIF3D RPS24 RPL35 RPS27A BLVRB ATF4 IMPDH2 TMSB10 DDTL RPLP1 NME1-NME2 MDK RPS6 GLRX FTL RPL35A RPS17
NOP53 SLC25A3 DCDC2C AMTN RPS3A RPL30 RPL22 RPSA ERGIC3 RPL7 MGST3 NENF ID1 CST3 LRRC75A MZT2B C12orf57 SLC25A5 RPS21 TRIP6 TMBIM6 YBX3 CD44 TSTD1 RPS23
RPS15A LETMD1 EEF1B2 AIG1 SERF2 SAT2 RPL36AL CATSPER1 GSTO1 SFTPA2 SMDT1 CLPTM1L SELENOW CORO7-PAM16 HCFC1R1 MZT2A RPL36A-HNRNPH2 ACTG1 AMIGO2 ZNF385C PPP3CA POLD4 VPS28 RPS25 ECI1
RNASEK COMMD6 NPM1 TXNIP CCN2 CAV1 RRAS HLA-E MPG ZNF90 UBXN1 GADD45B VGF TRAPPC2L RPS26 SPSB3 RPL37A BLOC1S1 SSR4 RPL17-C18orf32 COX6B1 VAT1 CIRBP FTH1 TAGLN
NDUFB4 WDR45 PSMB4 RPL14 KISS1 ABHD14A-ACY1 DMKN RNF181 SUPT4H1 PSMG2 RPS20 NT5DC4 UBALD2 IFI30 MPST RPP21 OCIAD2 RPS29 DPP7 CCNB1IP1 SELENOM CSTB PRDX5 SCAND1 GRHPR
TRMT112 IGBP1 HMGA1 ATRAID RBMS2 RPS28 YPEL4 OPTN NDUFB11 IGFBP7 VMP1 RPS14 PHB2 C5orf46 ESM1 MCRIP1 LGALS3 HEXA GPX1 RPL23A VSTM1 UROD OTOA NOB1 IFI27L2
CSKMT COX7C ETHE1 TXNL4B BAG1 EIF3M TMEM219 ABTB1 SMAGP COMTD1 MYL12A COX6A1 PABPC1 CUTA SSR3 SMIM29 ALKBH7 RPL22L1 PPP1R13L ITGB5 SELENOH NPDC1 CD300LB CLIC1 DUSP3
SNAPC1 OSER1 TLR4 CCDC85B EXOSC5 HSD17B8 ABHD14B EVA1A HLA-A TMEM256 AKR1A1 HAGHL C8orf82 RPP25L DDOST NATD1 MLST8 LRP10 VEGFB HRNR TXNRD2 CASP4 TRAPPC6A TMEM258 TMEM101
FCGRT COX4I1 IFFO1 NDRG1 DDIT3 GAS6 GSTO2 ANKRD1 POLR2G CITED2 GOLT1A ACOT1 C11orf68 PCBP2 RPL39 PSMD4 MTURN MAGED2 MIMS2 DMAC1 DALRD3 BBC3 HDAC5 ZNF471 YIF1B
CCL20 RGS10 TRIR NACA COX5B KRT7 CTSF AURKAIP1 OST4 UQCRH SLC41A3 RPAIN SP140 ZNRD2 PLP2 DNPH1 APRT THOC5 PSG9 SUMF2 RBCK1 PSMB7 COQ8A DLGAP4 SNRPD2
EIF3F FAM174C TUBA3D PSMB8 LAMTOR1 UFC1 UBXN6 GDF15 DOK5 MICOS13 NME3 PQBP1 ARHGEF1 PCLO ZNF593 FAM86B2 CREBRF URGCP-MRPS24 WBP2 GAL3ST1 NBR1 HNRNPA1 RFNG TRIM13 EIF4B
TP53I3 TMEM141 PTTG1IP NLE1 GSTK1 PCID2 HINT1 HBP1 TRPT1 GRINA CYSTM1 EGFL7 TOM1 OBSCN NDUFAF3 CHLSN AHCY BTN3A3 TXNL1 PEX16 SPNS1 COMT TTC9B RAB32 POLL
ERP29 TOMM20 HDDC3 CHCHD5 FRMD6 SYPL1 LRRC41 NEURL2 HEBP2 DNMBP FAM110A TMEM187 ARL14 TMEM205 FUOM NAT9 ETV4 SURF1 PIM3 WBP1 MRPL10 FST DNPEP HSD17B14 METTL23
MMP3 DUSP12 AK2 NOSIP ARRDC4 SLC11A1 GABARAPL1 CCNG2 ARHGEF28 PHC2 PSG4 MAFF IFITM3 CIAO2B ETNK2 MXI1 MFSD2B HS1BP3 DLL3 ZNF33B RNF5 DYSF COX5A JOSD2 PMPCB
FAT3 SPACA9 TMEM59 PPP1R15A LONP1 TMEM45A SNX8 RAMP2 SH2D5 CTDSP1 PGPEP1 ETV5 TOLLIP ALG3 WDR54 MYC RXRB CPNE1 HTR1D MC2R

Decreased expression (467):
DDIT4, RRM2, MYBL2, JPT1, SCD, HNRNPAB, TPI1, DHRS2, CENPM, TUBB4B, BIRC5, GPC1, TK1, MTHFD2, TUBA1B, VPS72, MCM3, MELK, PRDX1, PDLIM1, FEN1, SDF2L1, REXO2, FASN, EDN2,
DTYMK, MAGED1, TFDP1, HSPA1A, SERPINH1, UBE2C, ITGAE, FADS2, THY1, RBM14-RBM4, HNRNPD, DNMT1, ERG28, HNRNPA2B1, CHAC1, CALM1, EIF5AL1, NDUFAF8, TMSB4X, RRP36, PGP, ENO1, COTL1, TUBG1, KPNB1,
PTMA, CALR, SRSF2, KRT75, DHCR7, ATOX1, GPT2, CCT7, YWHAQ, GINS2, XRCC6, HMGCS1, PGK1, ATP5MC1, PRPF19, TFRC, CXCL14, TCF19, CCNE1, GSTM4, AP2S1, DNAJC8, FSCN1, MYL6, PDZD2,
PSMD2, PKM, DHCR24, ELAVL1, POP7, TBCD, NOP56, YWHAH, PHGDH, PKMYT1, USP5, RANBP1, KRT10, CNOT9, CRABP2, CCDC167, DNAJC5, E2F1, SRSF9, AURKA, NAA38, APLP1, CYCS, LMNB2, SREBF1,
USP39, CLSPN, COX8A, CSE1L, POLR3K, SUMO2, EIF2S1, SMARCA4, TYMS, SDC1, HSPB1, TACC3, PSMG3, STIP1, DCTPP1, CKAP4, CDC45, DNAJC9, PSMD8, GLS2, TRIP13, CDC6, DNAJB1, SIVA1, VCP,
STMN1, NES, MICOS10, EIF3B, SMARCB1, ERH, AP1M2, LOC112694756, DEF8, KDM1A, MCM6, UBL4A, MLF2, CDC20, NUDT15, MAGEA3, PARP2, TEDC2, MRPS34, KCNJ3, SAR1A, MPRIP, CALB2, PSMD3, LSM7,
POLR2E, CDCA5, TUBB, FTSJ3, EIF4EBP1, SNRPB, RPN1, AP2M1, MAP7D1, PBK, HSP90AA1, XPO1, CDK2AP1, NDUFS6, LRR1, PSAT1, TMED9, RAB7B, TIMP3, RANGAP1, ACOT7, SFPQ, ECHS1, MCM7, SKA1,
NOLC1, SNRNP25, MRPS7, CDCA8, PDIA6, ZWINT, SNRPG, KIF4A, HACD3, UQCR10, RAP2B, ILF2, TSEN15, CALM2, MCM10, SRSF7, DKC1, CYB5A, TPX2, LDHA, NUP62, AKIRIN1, PSMD1, MRPL14, MAP1B,
EDARADD, LSM4, SPARC, TUBA3C, LMBR1, CCND3, SAFB, SPAG5, DENR, UQCC2, HES6, ASF1B, UQCRQ, POLA2, ORC6, MTCH1, DPP3, CDK2AP2, TRA2B, WNT11, POLR2L, MRPL30, CRYAB, ANAPC7, FKBP4,
EHD4, FADD, FAM107B, RAB8A, RNF187, FSTL1, SHCBP1, MSMO1, YBX1, CLU, ANAPC5, MRFAP1, CKS1B, CENPX, SRMS, PPM1G, TIMM8B, BMS1, HDGF, ADRM1, SEPTIN11, GLRX5, PARK7, PPIF, SLC1A5,
CDCA4, PDIA4, YKT6, S1PR3, SH3D19, POC1A, HAUS8, RAD51, C11orf24, CDK11A, POLE, CNN3, CENPF, TXNL4A, GINS4, GLO1, WFS1, FKBP9, EI24, ZCCHC17, TMSB15B, ANP32E, LMNA, SDHAF2, PMPCA,
STIL, HSPA5, PLEKHG3, PSPH, PFDN1, TMPO, CAVIN1, ESCO2, POTEF, GSN, CKLF, ATAD3B, DYNLL2, ATP6V0C, MARCKSL1, MCM5, TCOF1, CNDP2, PGAM4, NTHL1, CPA4, TIMM23, SLC25A10, SOAT2, OAZ1,
ARF3, TOMM5, POLR1A, EIF4G1, TRIM16, AKR1B1, DPYSL3, B3GAT3, CEBPG, PCMT1, CBX1, MAB21L4, NCAPH2, SEPHS1, LAPTM4B, PSRC1, SNRNP70, FANCD2, ARPC1B, TMEM37, PSME3, KTN1, RRP1B, MCRS1, CHD4,
MRPL41, RARRES2, ATP5PF, CNN1, GPATCH4, LRRC59, SEC61B, STRA6, CNPY4, NME1, SNRPA1, PLCXD1, DNAJA1, ACTR3, PRC1, HRCT1, FHOD1, YWHAE, POLR2J, ZXDB, ASPHD2, CYB5B, DAG1, CBFB, LRIG1,
PARP1, PSMD14, KIF18B, HNRNPC, MPHOSPH6, ANP32B, DDX3X, DYNLL1, PLK2, POLR2F, AP1M1, PRKDC, PPP2R2A, ICMT, SAE1, MTHFD1, NUDC, CDKN3, SLC25A15, BUB1B, SUV39H1, SLC7A11, ADIPOR2, AAGAB, P4HA2,
PUF60, MKI67, GRWD1, WDR76, USB1, KIF3C, PPP2CA, PTS, CCL26, UQCC3, HSPE1, LCTL, UBE2L3, TOMM40, NT5DC2, SRRT, MRGBP, POLD2, HIRIP3, MRPS11, MAPK1IP1L, NDUFS5, MAGEA1, PLCE1, ADI1,
PDXK, SLBP, SAC3D1, LPIN1, TARDBP, JUN, RNF34, SNRPC, PHLDA1, SF3B4, VPS45, XPO6, PACSIN2, PSMB6, S100A4, ARPC2, HNRNPR, EIF2S2, VDAC1, PRIM2, ARL6IP1, FANCG, VBP1, BOP1, RAD54L,
SSRP1, NFIB, LMNB1, RUVBL1, NUCKS1, RFC2, DGCR8, GAR1, TP73, SCARA3, ANP32A, ESYT1, HMX2, TMEM106C, TRIM28, GTF2A2, ARPC5L, HAPLN1, ATP5MF, AK1, TMEM109, YWHAG, RASSF4, TOP2A, IDH1,
LETM1, FANCI, EIF4A3, HNRNPU, MPZL1, UNG, HNRNPM, SLC6A9, WDR18, IGFBP6, DBI, ZW10, BABAM2, FDPS, SRFBP1, UBE2T, SLC31A1

Set: AA-68-OJ16_1uM
Dose=1uM, (3R)-3-methyl-4-[5-[(3S)-3-methylmorpholin-4-yl]-2-(1H-pyrazol-5-yl)-[1,3]thiazolo[5,4-d]pyrimidin-7-yl]morpholine (Novartis, 145996536)
Link: https://pubchem.ncbi.nlm.nih.gov/compound/145996536
